Hif1A Supports F1 Parental GSE156940 1
Homo sapiens, Enrichr library RNAseq Automatic GEO Signatures Human

Study: GSE156940
Set type: genes differentially expressed between conditions of a GEO RNA-seq study

Up-regulated or higher (250):
IL6R, GALM, FGFRL1, XIAP, UPK3BL1, LDHA, MTHFD2L, ZFP36L1, REPS1, CXCL8, RMDN3, USE1, PCYOX1L, PI4K2A, DIP2C, STX4, TNFRSF10C, HECA, RND1, NPIPA1, ZCCHC3, CLIP1, LDHAP4, RAB11FIP5, MAPKAPK3,
FAM168A, SIX4, LA16C-306E5.2, MSRB2, ATP6V1C2, VPS18, CPD, PTPN2, FOSL2, HERC2, SECISBP2L, UBXN1, KMT2D, SLC25A30, ZFX, MINDY2, NR3C1, RRP1B, HS3ST3B1, GNB5, B3GNT7, GLIPR1L2, PARP4, TCP11L2, TUBGCP2,
CRAMP1, SLC8B1, ITGB6, OPA3, AC093616.4, TLR2, KLHL21, RP11-411B6.6, MYC, TBC1D2B, MTR, MAST1, MEGF9, GLRX, CCNDBP1, SLC2A14, NDRG1, H6PD, PNRC1, TNFRSF11A, FSTL4, SLC25A53, NENF, SLC25A23, PIAS3,
RANBP10, CDON, LMO4, MAN2A1, C19orf12, PPP1R3E, PRNP, BCL2L2-PABPN1, SFXN3, TYW1B, CAMLG, IGSF8, IL32, TMEM45A, ZNF630, DYM, ATP2B4, RAPGEF1, ITPKB, IDE, C3orf70, IL1RAP, LIMD1, HS6ST3, BCL9,
MAFF, BPIFA1, BIVM-ERCC5, HOXB5, DHX16, TRIM39, KLF13, SAT1, CYLD, XDH, SUPT6H, HACL2, IER5, FCGR2A, SERGEF, PTPRR, DNASE1L1, CDIPT, WDR31, MYO1E, ZDHHC11, TRIM6-TRIM34, SLC16A4, CCDC28A, SAFB2,
ABHD14B, KCNC4, GPRC5A, PHF11, EZR, SCAI, RGS16, TAB2, KDSR, RNMT, C6orf132, TAPBP, BCL6, PINK1, HEXB, P3H1, YEATS2, UBQLN2, IER3, HNRNPUL1, SOX9, TNRC6B, MTHFR, WSB1, PARP11,
ELF5, LTBR, ZBTB38, NBEAL1, USP42, HLA-E, CSF3R, SLC2A1, TERF2IP, PABPC4, PCDHA4, PWWP2A, RNF149, TNFRSF21, SPINT1, ZNF404, BMF, EDEM2, ZMIZ1, DUSP10, TMSB4XP4, PRRG1, ABHD17C, EEF1AKMT3, IPO8,
NIN, EPAS1, SPDYC, WHAMM, KCNB1, STOM, CNKSR3, BPGM, ZNF177, TLN1, TMEM92, CCDC200, VPS54, CCNI, TP53I3, ADGRE5, AMPD3, ZNF559-ZNF177, PDPR, MYO15A, PLIN2, TMEM165, XYLT1, CD276, CASP14,
LMBRD1, VEGFA, BTG1, BDKRB2, BPIFB1, PREP, ZNF774, BTN3A2, INO80, GPC4, ABCC9, RP11-298I3.5, GPR143, AL135787.1, PRKX, PDE4D, CDK16, IGIP, CD55, SMG1P3, HOPX, SPIRE2, GTF2A1, RNF111, SOAT1,
CCDC144A, REPS2, GFOD1, AIRIM, TIPARP, ANGPTL4, EVI5, CCND1, BET1L, TGFBI, RAB8B, LIPG, CHMP7, ZNF34, RASSF3, SYT17, NCOA3, PCTP, ITGA3, L2HGDH, HECTD3, NEBL, RHOQ, TGM2, PIK3IP1

Down-regulated or lower (250):
ABCA11P, AC084219.2, ACP2, AGR3, AJUBA, AK8, AKR1C3, ALKBH8, ANKEF1, ANKRD18EP, ANLN, ARG2, ARL15, ARL6, ARMC3, ATP5IF1, ATXN7, BBOF1, BLM, BRCA2, BUB1, C4orf46, C5orf34, CC2D2A, CCDC138,
CCDC14, CCDC146, CCDC180, CCZ1B, CDK1, CENPL, CENPM, CENPN, CENPS, CENPU, CENPW, CEP128, CEP41, CEP43, CEP85, CFAP144, CFAP206, CFAP300, CH17-264B6.4, CHEK1, CHN2, CISD3, CKS1B, CKS2, CLBA1,
CLGN, CMBL, CNTN1, CPHL1P, CRK, CROT, CTD-2021K4.1, CTD-2192J16.17, CYP4F11, DDIAS, DEPDC1, DHFR, DHFRP1, DLEU1, DLGAP5, DNA2, DNAAF11, DNAH6, DNAI7, DNAL1, DRC8, DRC9, DTL, DUSP18, DYNLT2B,
EIF3CL, EIPR1, EME1, EPS8, ERCC6L, EXTL2, FADS2, FANCI, FANCM, FBXO42, FEN1, FIRRM, FITM2, FSBP, GABPB1, GINS1, GINS2, GINS3, GJC3, GLRX5, GTF2H2B, GTF2IRD2, GUSBP2, H2BC4, H2BC9,
HELLS, HOXC11, HSD17B11, HSPA14, HSPA4L, HYLS1, IFT52, IFT56, IQCC, KIAA0753, KIF14, KIF23, KIF24, KIF9, KIFC1, LAT2, LIG4, LRR1, LRRC46, LRRCC1, MAD2L1, MB21D2, MELK, MGAM, MGP,
MORN2, MRPS12, MT-CO1, MT2A, MTG2, MYO5B, NAP1L1, NBPF10, NEK10, NEK2, NEK5, NIPSNAP3A, NME5, NOMO3, NPHP1, NPR2, NQO1, NR1H3, NUF2, OSBPL3, PAG1, PARM1, PCM1, PCNA, PHF5A,
PIERCE1, PIGW, PIH1D2, PIMREG, PIP4K2B, PLCG1, PLGRKT, PLK4, PNPT1, PNRC2, POC1A, POLE2, PPIAP22, PRKACB, PROSER3, PRPS2, PTPN9, RAB11FIP2, RAB19, RAB20, RAB5C, RAD54L, RASSF5, RCOR1, RFC2,
RMI1, RNASEH2A, RNF169, RNGTT, RP11-1023L17.1, RP11-313P13.4, RP11-347C12.1, RPGR, RRM2, RUVBL1, SAMD13, SAMD15, SANBR, SAXO2, SGO2, SKA3, SLC25A13, SLITRK6, SMC5, SMG1P1, SMPDL3B, SNRNP25, SOCS4, SPA17, SPACA9,
SPAG8, SPATA33, SPATA6L, SPATA7, SPDL1, SRSF10, SRSF3, SSRP1, ST6GALNAC2, STEAP3, STIL, STMN1, SUB1, SUPT20H, SUV39H2, SYCP2, SYNC, TBC1D31, TBCEL, TEX9, TFF3, TM7SF3, TMEM106C, TMEM67, TMT1A,
TOE1, TPP2, TRIOBP, TTC14, TTK, UBE2T, UNC80, UQCC1, USP13, USP28, VRK1, WDPCP, WDR93, ZNF20, ZNF232, ZNF326, ZNF354A, ZNF528, ZNF625-ZNF20, ZNF695, ZNF85, ZNF850, ZNF90, ZNF92, ZWILCH
